Set: AD-10-ZS64_0.01uM
Species: Homo sapiens
Database: Harmonizome dataset NIBR DRUG-seq U2OS MoA Box Gene Expression Profiles
Description: Dose=0.01uM, Ivabradine (Novartis, 132999)
Link: https://pubchem.ncbi.nlm.nih.gov/compound/132999
Set type: drug perturbation
Association: gene-drug perturbation associations by differential expression of gene following drug perturbation
Measurement: gene expression by RNA-seq

Increased expression (17):
PPP4C RPS15 PTRHD1 COX5B COX8A APRT YBX1 PHPT1 RPL37A SNRPD2 RPL18A RPL18 UBC RPS3 S100A6 NDUFA11 EIF5AL1

Decreased expression (3):
- RPL11 (ribosomal protein L11)
- PCID2 (PCI domain containing 2)
- NSUN2 (NOP2/Sun RNA methyltransferase 2)
